Organism: Homo sapiens
Source: Enrichr library LINCS L1000 Chem Pert
Set type: genes differentially expressed after treatment with a drug or compound
Resource: https://clue.io/

Up-regulated or higher (103):
A2M, ADA2, ADD3, ADGRF5, ADIPOQ, ALOX5, ASPN, BCL11A, BLNK, C1QB, CA2, CADM1, CCNA1, CCND2, CDC50B, CDH11, CFD, CFH, CHI3L1, CHODL, CHST1, CILP, COL10A1, COL1A2, COL3A1,
COL5A2, CP, CPM, CSTA, CTSS, CXCR4, DNAJC12, DPT, EGFL6, EPCAM, EPHX1, F13A1, FAM149A, FCGR3B, FST, G0S2, GAL, GALNT12, GPM6B, H1-2, H2BC21, H2BC5, HCAR3, HCLS1, HLA-DQA1,
HSD11B1, IGFBP2, IL1B, ISYNA1, KCNJ2, KLK10, LAMP3, LRRC15, MAN1A1, MECOM, MEF2C, MFAP2, MMP9, MXRA5, NELL2, NMU, NRP1, P2RY14, PCDH17, PCOLCE, PDCD4, PECAM1, PLTP, PLVAP, PRKAR2B,
PRKCB, PRKX, PTGS1, PTN, RBP4, RGCC, RGS10, RNASE6, SELENOP, SERPINE2, SERPINF1, SERPING1, SFRP4, SOX2, SPINT2, SPON1, STEAP1, TIMP3, TMEM158, TMPRSS3, TNNT1, TSPAN13, TXNIP, TYROBP, VNN1,
VSIG4, VSNL1, VTCN1

Down-regulated or lower (40):
ID2, LDLR, HMGCS1, TRAPPC3, MYC, FOSL1, TIPARP, NFKBIA, TCIM, IDI1, HSPA8, PFKP, SMAD7, PIK3R4, TUBB3, MSMO1, BHLHE40, CDKN1B, CCNG2, NRIP1, PCNA, KLHL9, MAPK6, SFN, MTF2,
XBP1, WEE1, TUBB2A, TGM2, TUBB4B, DNAJB1, RHOB, CCNA2, HOXA5, CD58, ANXA5, IER3, HSPA1A, HOXA10, HNRNPDL

Gene set: LJP006 HA1E 24H-mitoxantrone-10
